# HNF4a (DataSet_03_126)

Organism: Homo sapiens
Source: KnockTF
Method: differential expression after knockdown or knockout of a transcription factor or cofactor; direction is not given

Most changed genes, in the source's order (500):
RYR1, EGFEM1P, GRK7, CRHBP, LOC647323, NMBR, GJA1, OLIG3, TTPA, DEFB129, CCR4, LPA, ATXN8OS, TCHH, SLC10A4, IL11, GYS2, INSL6, HDC, SLC17A8, RASD2, UROC1, TBX22, PTPN20, IZUMO1,
CNDP1, RPRM, EYS, LTC4S, LMO1, RAPSN, GUCA2A, HLA-DQA1, DRD1, KRT12, CPO, TSTD2, AQP10, SPACA1, FAM66D, EDDM3B, CES5A, CYP4F3, TTC29, KRT27, UNC5D, IFNA2, SLC5A11, KRT85, KRT80,
DDX19B, SHD, FBXO27, SNX31, TDRD1, SLC26A10P, CHRM2, CRYGB, QRFPR, ZFP2, CLEC5A, GABRA6, TAS2R4, PTGS2, TMEM63C, CCDC190, SLC5A10, PPP1R14C, DEFB122, SHBG, CNFN, CHRND, NKX2-2, GPD1, KRT81,
SOX14, IGSF5, MAGEE2, DBIL5P2, ZNF157, OLFM4, CTCFL, DNAI3, MED24, ZMYND15, OXGR1, SGIP1, KERA, ST6GALNAC3, CCL17, GPR45, CNTN3, LOC100288123, CDH20, HAND2, IFNA21, LOC100132891, ARMCX2, TMEM154, DNMT3L,
ZBBX, FREY1, BTNL8, FCHO1, AMIGO2, TTTY7, INGX, JAKMIP3, OR10H1, IRX5, PSORS1C3, PCDHA5, LOC340357, EBI3, SOX8, TM6SF1, INSM2, ZFPM2, COL19A1, SAXO2, ADAMTS14, UBQLN3, DEFB1, C3P1, ZNF239,
KIT, RD3, FXYD4, BTC, LRRC38, WBP2NL, S100A7, NTN3, OBP2B, S100A8, LANCL3, HSH2D, SLC22A11, ANKRD45, AQP9, PDZD7, DIO1, PDE2A, RPE65, MIR146A, IGLON5, DOCK2, EPHX4, NRG4, UCN,
NLRP6, GP9, CXCL11, VSIG4, C7, CCL4, ZNF575, UMODL1-AS1, MYL2, PHF2P1, FAM99B, NKX6-2, HYMAI, FSHR, IGSF21, RBPMS2, TRIM54, OR8D2, MMP17, PTH, CST7, PMFBP1, TAS2R8, HEPACAM2, SLITRK1,
PLGLB2, KCTD16, ASCL3, PEX11G, PRSS16, C9orf50, RGSL1, SMR3A, RGS22, C2CD4A, LOC285419, DRC7, IFIT1, UGT1A6, ANKRD34C, HOXC13, TMEM119, RAPGEF4, PDCL2, LRRK2, SPRN, RNF5, ACOT12, ADAMTS1, ZNF215,
SGCG, CEACAM8, ZC3H12D, CRABP2, CCDC38, WFDC10B, LINC02870, PTPRT, TFDP3, C20orf173, DRC10, DKK4, KLHL35, GCM2, GPR158, LMX1A, SORCS2, UNC93B1, CAPSL, MBD3L2, CCDC110, GPR62, OCM2, DRD3, FGF17,
CFAP161, ADGRA1, GUCY2D, ZNF541, CLEC2L, MAGEB4, ODAD4, OR51I1, RNH1, FRMD7, CTAGE11P, GARIN6, NPY1R, BEGAIN, TSSK4, AICDA, RSPH1, EDN2, SLC27A6, SLC6A18, TUBB2B, C6orf118, CCDC160, ASB15, RGS9,
ACMSD, TRHDE, CD247, FRRS1, HACD4, IQCF5, LRP12, TNFSF10, PMEPA1, VWC2, GPR157, AQP8, DAND5, HLA-DRA, CCDC42, GRM3, IVL, CYP2A7, TBX20, ZFP3, ACSM2B, TTC16, PRAME, ADAMTSL2, STOML3,
STX1B, DGKI, CHIT1, ID2B, ZDHHC1, SLC6A4, ZNF471, CXorf58, PCDHA2, CH25H, C2orf15, TMOD2, LGALS9, KRTAP19-1, TAS2R5, CEBPE, OR5V1, TPRXL, CNTNAP5, CD3D, SH3RF3, COLEC10, RAI2, MMP10, GPR37,
MXD3, LMNB2, ZNF560, FSTL5, CCDC54, LGALS2, PCDHB6, ANO2, FAM3C, DMBX1, NHS, COL6A3, MTNR1A, MT4, SLC17A6, CFAP47, STON1, ALDH8A1, GNG13, COX7B2, HLX, FAM3D, KCNK12, SEZ6, GAPT,
GPC5, ZNF750, TCAM1P, C1QA, CALHM3, CHRNA9, TULP3, F13B, ABCB11, PDCD1, GNGT1, OR1F1, BARX1, TSGA13, SLC9A2, SHISA3, UNC5A, RRH, C16orf89, CFAP276, OR2B3, INSC, TMEM31, UBASH3A, NYNRIN,
KRT35, IQUB, VIP, ZCCHC13, EYA1, DNAAF8, MAK, ARHGEF33, ZNF527, BEX5, TPH2, ATXN3L, CT62, H3C11, NOD2, CDH12, AIDA, PRSS50, SAA3P, RERGL, KCNAB3, CPXM1, ARL9, MYL3, FLJ12825,
CCL16, RP1L1, REG1CP, MSI1, KIAA1210, ZNF154, AMMECR1, GBP3, ADGRL4, DKKL1, HSPB2, SOAT2, KIAA0087, GNAT2, LRRC4B, CIDEC, KIRREL2, BTK, MSTN, FCGR1BP, HTR1D, LYPD1, KRT5, LRRTM1, GSTA1,
SPANXB1, C9, PODNL1, HTR6, CIMIP2C, ZNF681, INSM1, KRTAP3-3, CD300LD-AS1, ADRB2, IFNK, EGR2, SIGLEC9, ENTHD1, TLX1, NPY5R, DHH, DPY19L2P3, UPK3A, SLC12A1, ADAMDEC1, AKAP3, H3-4, HESX1, PLA2G2F,
FCAMR, CR1L, ACSBG1, TFPI2, ZNF461, STUM, ANKS4B, ZNF488, CXorf65, BBOX1, ELMOD3, GCNT4, EGLN2, BRD7P3, RCSD1, IL26, MARCO, SLCO2B1, IL36R, CXCL14, RASGRP1, HES2, CHD3, TIPE3, DAPK2,
SNRNP40, GFI1B, HCRTR2, PHOX2B, ABCA3, TEC, C11orf65, LIPI, TAAR2, ATP1A2, ZBED2, IGSF11, SYT1, PCDHGA3, TMEM179, DPY19L2P4, NAT8B, GLRA2, LINC01553, H2BC11, KRTAP17-1, VN1R2, OR7C1, KANK3, SLC22A7,
SVOPL, GCGR, CMKLR2, KIR3DL3, FXYD6, FGF20, HOXC9, AGAP9, LAMP3, ANP32D, CAND2, RASGEF1C, PKD1L1-AS1, HSD11B1, NDP, RPL39L, PGLYRP1, ZNF713, NKAPL, PHTF2, H3C1, RASD1, KLHL32, SLC12A8, GIMAP4
